Organism: Homo sapiens
Source: Harmonizome dataset Tahoe Therapeutics Tahoe 100M Perturbation Atlas
Set type: drug perturbation
Association: gene-drug perturbation associations by differential expression of gene following drug perturbation
Measurement: gene expression by RNA-seq

Increased expression (100):
- LAMB3 (laminin subunit beta 3)
- MYO6 (myosin VI)
- TSC22D2 (TSC22 domain family member 2)
- LOC112694756 (uncharaterized LOC112694756)
- TRIO (trio Rho guanine nucleotide exchange factor)
- IGFBP3 (insulin like growth factor binding protein 3)
- FUT8 (fucosyltransferase 8)
- ANXA2 (annexin A2)
- ARHGAP29 (Rho GTPase activating protein 29)
- SMURF2 (SMAD specific E3 ubiquitin protein ligase 2)
- FTH1 (ferritin heavy chain 1)
- BCAR3 (BCAR3 adaptor protein, NSP family member)
- OGA (O-GlcNAcase)
- HLA-B (major histocompatibility complex, class I, B)
- NDRG1 (N-myc downstream regulated 1)
- GOLGA4 (golgin A4)
- MAP4K4 (mitogen-activated protein kinase kinase kinase kinase 4)
- IGF2BP2 (insulin like growth factor 2 mRNA binding protein 2)
- CLIP4 (CAP-Gly domain containing linker protein family member 4)
- OSBPL3 (oxysterol binding protein like 3)
- NRIP1 (nuclear receptor interacting protein 1)
- LMO7 (LIM domain 7)
- MACF1 (microtubule actin crosslinking factor 1)
- AFDN (afadin, adherens junction formation factor)
- UGCG (UDP-glucose ceramide glucosyltransferase)
- ARHGEF28 (Rho guanine nucleotide exchange factor 28)
- MYO5B (myosin VB)
- TM4SF1 (transmembrane 4 L six family member 1)
- RASA2 (RAS p21 protein activator 2)
- MBOAT2 (membrane bound glycerophospholipid O-acyltransferase 2)
- PLEC (plectin)
- PLAU (plasminogen activator, urokinase)
- PICALM (phosphatidylinositol binding clathrin assembly protein)
- UBR5 (ubiquitin protein ligase E3 component n-recognin 5)
- AKT3 (AKT serine/threonine kinase 3)
- VCL (vinculin)
- ARRDC3 (arrestin domain containing 3)
- HERC4 (HECT and RLD domain containing E3 ubiquitin protein ligase 4)
- RUNX1 (RUNX family transcription factor 1)
- HSP90B1 (heat shock protein 90 beta family member 1)
- MEF2A (myocyte enhancer factor 2A)
- HDLBP (high density lipoprotein binding protein)
- NAV2 (neuron navigator 2)
- TFG (trafficking from ER to golgi regulator)
- PDLIM5 (PDZ and LIM domain 5)
- HLA-C (major histocompatibility complex, class I, C)
- BIRC6 (baculoviral IAP repeat containing 6)
- ITGB1 (integrin subunit beta 1)
- RBM26 (RNA binding motif protein 26)
- SEC23A (SEC23 homolog A, COPII component)
- EIF4H (eukaryotic translation initiation factor 4H)
- KDM6A (lysine demethylase 6A)
- PRRC2A (proline rich coiled-coil 2A)
- ITGBL1 (integrin subunit beta like 1)
- WSB1 (WD repeat and SOCS box containing 1)
- ITCH (itchy E3 ubiquitin protein ligase)
- HUWE1 (HECT, UBA and WWE domain containing E3 ubiquitin protein ligase 1)
- JMJD1C (jumonji domain containing 1C)
- KRT18 (keratin 18)
- AKAP12 (A-kinase anchoring protein 12)
- TMEM123 (transmembrane protein 123)
- MAL2 (mal, T cell differentiation protein 2)
- USP3 (ubiquitin specific peptidase 3)
- FNBP1L (formin binding protein 1 like)
- MYH9 (myosin heavy chain 9)
- PUM2 (pumilio RNA binding family member 2)
- HMGA1 (high mobility group AT-hook 1)
- ATP13A3 (ATPase 13A3)
- IRF6 (interferon regulatory factor 6)
- MYOF (myoferlin)
- CUL3 (cullin 3)
- CCNY (cyclin Y)
- FAM3C (FAM3 metabolism regulating signaling molecule C)
- SAMD4A (sterile alpha motif domain containing 4A)
- NIPBL (NIPBL cohesin loading factor)
- MAML2 (mastermind like transcriptional coactivator 2)
- AUH (AU RNA binding methylglutaconyl-CoA hydratase)
- SPAG9 (sperm associated antigen 9)
- PPP1R15A (protein phosphatase 1 regulatory subunit 15A)
- PPARD (peroxisome proliferator activated receptor delta)
- CDYL (chromodomain Y like)
- ANXA3 (annexin A3)
- CD59 (CD59 molecule (CD59 blood group))
- SLC2A1 (solute carrier family 2 member 1)
- EFHD2 (EF-hand domain family member D2)
- TRA2A (transformer 2 alpha homolog)
- NCEH1 (neutral cholesterol ester hydrolase 1)
- NEK7 (NIMA related kinase 7)
- ZFAND3 (zinc finger AN1-type containing 3)
- FXR1 (FMR1 autosomal homolog 1)
- MARCHF6 (membrane associated ring-CH-type finger 6)
- CD47 (CD47 molecule)
- ATP11B (ATPase phospholipid transporting 11B (putative))
- NUP58 (nucleoporin 58)
- SF3B1 (splicing factor 3b subunit 1)
- BCL2L1 (BCL2 like 1)
- DDIT4 (DNA damage inducible transcript 4)
- RRAS2 (RAS related 2)
- AHNAK2 (AHNAK nucleoprotein 2)
- GNPDA1 (glucosamine-6-phosphate deaminase 1)

Decreased expression (100):
GAPDH, PARP14, HSP90AA1, ITGA2, TPT1, GPRC5A, IFI27, STAT1, PCLO, EGR1, IMMP2L, KRT19, LY6E, MX1, RPS6, C3, EFNA5, RPS15, LAMA4, TNFSF10, HSP90AB1, MX2, POTEF, LOC102724023, FHIT,
RNF213, VMP1, RPS24, CALM2, RPS23, KRT8, RPS29, CCNL1, EIF2AK2, B2M, OSMR, RIGI, SAMD12, PLSCR1, BPTF, EIF1, IFIT3, NUCKS1, EPSTI1, RPL28, IFI16, SP100, ZBTB20, PARP9, PLAT,
EIF4G2, PLOD2, EHF, NAMPT, DEK, HLA-A, RABGAP1L, RPS5, IFIH1, SYNE2, PLAUR, IFI44L, DDX60L, VPS13B, FOXP1, DPYD, MT2A, PABPC1, RSAD2, ATRX, IFIT2, RPLP2, RPLP1, RPS13, EZR,
CASK, SKIL, ETV6, TGM2, DUSP5, RPS19, RPL8, TAPBP, WARS1, RPS8, PATJ, RPL31, TXNIP, ARHGAP26, RAD51B, IFITM1, CTNNB1, RPL23, RPL7A, SMYD3, RPL19, USP34, RPS25, BCAS3, MBD5

Gene set: Abiraterone acetate_Panc 03.27
Abiraterone acetate perturbation in Panc 03.27 cell line (Tahoe Therapeutics)
